sisomicin-4132
Homo sapiens, Harmonizome dataset CMAP Signatures of Differentially Expressed Genes for Small Molecules

Set type: small molecule perturbation
Association: gene-small molecule associations by differential expression of gene following small molecule perturbation
Measurement: gene expression by microarray

Increased expression (97):
ACO2, ADAM20, ADAM22, ADRA1A, AFF1, APBB2, AQP4, ATXN2L, BICC1, CA9, CADM4, CASP10, CASP2, CCDC40, CD160, CHRNA6, COL1A1, CRY2, CSHL1, CYTH4, DCTN2, DIAPH2-AS1, DLK2, DYM, DYRK1A,
ELL2, FBLN1, FBXO40, GGT1, GPR22, GPR85, GPRIN2, H3C11, H3C6, HCN2, HFE, HOXB5, ICAM1, ICOSLG, IKZF1, INKA2, ITGB3, ITGB6, JAM3, KIF21B, KIR2DL3, KIR2DS1, KLF12, LAMB4, LGALS8,
LILRB3, LMTK1, LPAR1, LRCH4, LY6G6C, MAL, NDN, NFKB2, NTM, OCM2, OR10H3, PAFAH2, PAPPA, PARG, PBXIP1, PCSK6, PLEK, POLM, PRKG2, PTAFR, PTGDS, RAB3GAP2, RAB3IL1, RBMS3, REPS1,
RMND5A, RSU1, SAG, SH2D2A, SLC30A3, SLC7A2, SLCO1C1, SSTR2, TBX5, TFAP4, TG, TMEFF1, TMT1A, TP53I11, TP63, TRD, TRIM68, TSPAN9, UGT2B28, ZFYVE9, ZMIZ2, ZNF155

Decreased expression (100):
- VIM (vimentin)
- ARHGEF26 (Rho guanine nucleotide exchange factor 26)
- SGK2 (serum/glucocorticoid regulated kinase 2)
- TRPV6 (transient receptor potential cation channel subfamily V member 6)
- ENO2 (enolase 2)
- TSNAXIP1 (translin associated factor X interacting protein 1)
- NEUROD4 (neuronal differentiation 4)
- FMOD (fibromodulin)
- TCP10L3 (t-complex 10 like 3 (pseudogene))
- DNMT3A (DNA methyltransferase 3 alpha)
- CCDC69 (coiled-coil domain containing 69)
- TLR5 (toll like receptor 5)
- JHY (junctional cadherin complex regulator)
- RAB36 (RAB36, member RAS oncogene family)
- CYP26A1 (cytochrome P450 family 26 subfamily A member 1)
- FBXO31 (F-box protein 31)
- KANSL1L (KAT8 regulatory NSL complex subunit 1 like)
- LAMP3 (lysosome associated membrane protein 3)
- DGAT1 (diacylglycerol O-acyltransferase 1)
- VPS50 (VPS50 subunit of EARP/GARPII complex)
- B3GNT3 (UDP-GlcNAc:betaGal beta-1,3-N-acetylglucosaminyltransferase 3)
- ARID3B (AT-rich interaction domain 3B)
- HCFC1 (host cell factor C1)
- GPR19 (G protein-coupled receptor 19)
- ARHGEF11 (Rho guanine nucleotide exchange factor 11)
- CLCF1 (cardiotrophin like cytokine factor 1)
- SLC12A9 (solute carrier family 12 member 9)
- ARHGDIB (Rho GDP dissociation inhibitor beta)
- CLCA1 (chloride channel accessory 1)
- TBX19 (T-box transcription factor 19)
- KCNK10 (potassium two pore domain channel subfamily K member 10)
- UBQLN4 (ubiquilin 4)
- SLC44A1 (solute carrier family 44 member 1)
- ABL2 (ABL proto-oncogene 2, non-receptor tyrosine kinase)
- KHDRBS3 (KH RNA binding domain containing, signal transduction associated 3)
- FLJ21369
- ZNF329 (zinc finger protein 329)
- CYP4F11 (cytochrome P450 family 4 subfamily F member 11)
- PLD3 (phospholipase D family member 3)
- ACTL8 (actin like 8)
- HMOX1 (heme oxygenase 1)
- SLC68A1 (solute carrier family 68 member 1)
- PTPRM (protein tyrosine phosphatase receptor type M)
- BRINP2 (BMP/retinoic acid inducible neural specific 2)
- PCBP4 (poly(rC) binding protein 4)
- EMSY (EMSY transcriptional repressor, BRCA2 interacting)
- INPP5B (inositol polyphosphate-5-phosphatase B)
- MST1 (macrophage stimulating 1)
- VEGFB (vascular endothelial growth factor B)
- MOCS3 (molybdenum cofactor synthesis 3)
- NME5 (NME/NM23 family member 5)
- BAHCC1 (BAH domain and coiled-coil containing 1)
- KLHL25 (kelch like family member 25)
- INO80D (INO80 complex subunit D)
- PIM2 (Pim-2 proto-oncogene, serine/threonine kinase)
- IQSEC2 (IQ motif and Sec7 domain ArfGEF 2)
- H2AC15 (H2A clustered histone 15)
- KLF1 (KLF transcription factor 1)
- SCN1B (sodium voltage-gated channel beta subunit 1)
- B9D2 (B9 domain containing 2)
- PXN (paxillin)
- LEFTY1 (left-right determination factor 1)
- CLIP4 (CAP-Gly domain containing linker protein family member 4)
- GBP2 (guanylate binding protein 2)
- TBC1D19 (TBC1 domain family member 19)
- DSPP (dentin sialophosphoprotein)
- EPX (eosinophil peroxidase)
- IL4R (interleukin 4 receptor)
- KCNK12 (potassium two pore domain channel subfamily K member 12)
- CD53 (CD53 molecule)
- CEL (carboxyl ester lipase)
- PLEKHB1 (pleckstrin homology domain containing B1)
- ZNF34 (zinc finger protein 34)
- ZNF230 (zinc finger protein 230)
- DYSF (dysferlin)
- PDK4 (pyruvate dehydrogenase kinase 4)
- PLEKHM2 (pleckstrin homology and RUN domain containing M2)
- SLC2A11 (solute carrier family 2 member 11)
- SMPDL3B (sphingomyelin phosphodiesterase acid like 3B)
- RPL13P5 (ribosomal protein L13 pseudogene 5)
- FADS2 (fatty acid desaturase 2)
- VWA1 (von Willebrand factor A domain containing 1)
- MAGI1 (membrane associated guanylate kinase, WW and PDZ domain containing 1)
- A2M (alpha-2-macroglobulin)
- MAST3 (microtubule associated serine/threonine kinase 3)
- C5AR1 (complement C5a receptor 1)
- FRAT1 (FRAT regulator of Wnt signaling pathway 1)
- FGF13 (fibroblast growth factor 13)
- SERPINI1 (serpin family I member 1)
- RHBDD3 (rhomboid domain containing 3)
- MGC2889 (uncharacterized protein MGC2889)
- APOD (apolipoprotein D)
- KCTD7 (potassium channel tetramerization domain containing 7)
- EHBP1L1 (EH domain binding protein 1 like 1)
- SERPINA5 (serpin family A member 5)
- PDE6C (phosphodiesterase 6C)
- CD82 (CD82 molecule)
- VCPIP1 (valosin containing protein interacting protein 1)
- NIPAL2 (NIPA like domain containing 2)
- TENT5C (terminal nucleotidyltransferase 5C)
